Perturbed factor: Mapk9 (DataSet_11_237)
Species: Mus musculus
Database: KnockTF
Method: differential expression after knockdown or knockout of a transcription factor or cofactor; direction is not given

Most changed genes, in the source's order (200):
Nnmt, Kif23, Adamts9, Ear6, 4933427D14Rik, Ybx2, Prg3, Ear4, Mapk9, Epx, Tbx1, Csf2, Gp1bb, Rorc, Kcnc1, Klrb1f, Rsad2, Ear12, Neb, Ppargc1a, Fam110c, Dyrk3, Fgf6, Hspb2, Hemgn,
Ttn, F2rl2, Opn1mw, Ucp3, Mup1, Serpinb2, Dhrs7c, Ly6d, Slc47a1, Wnk2, Mxd1, Cd300lf, Kcna7, Lrtm1, Rasd2, Plcd4, Mypn, Nrap, Rhag, Cd79b, Klhl38, Myom3, Trim63, AB124611, Camk2b,
0610009L18Rik, Nlrp12, Hspb7, Oip5, Myo18b, Cnksr1, Stfa1, Nkg7, Nctc1, Pdzk1ip1, Fbp2, Gadl1, Nrgn, Fbxo32, Ear2, 2310081J21Rik, Trim10, Dusp26, Tspan33, Zbtb47, Itga2b, Tekt1, Ebi3, Tyms, Hspa1l,
Rragd, Slc6a13, Phka1, Sema3c, 2210408F21Rik, Gp9, B3gnt5, Sell, Fcnb, Chrnb1, Synpo2, Areg, Olfm4, Sass6, Flnc, Gapt, Rac2, Inhba, Asb10, 1700020L24Rik, Zfp39, Serinc2, Tceal5, Fcrla, Scnn1a,
Esco2, Kif15, Mapk12, Prss34, Ankrd1, Sgcg, Spc25, Lrrc2, H2-Oa, Mlxipl, Chrna1, Efcab6, Ptprcap, Ttll7, Wipf3, Il4, Cacna1s, Prkaa2, Treml1, Popdc1, Usp13, Klhl30, Jph1, Mapk13, Ermap,
Ryr1, Mreg, Sall4, Snca, Tpd52l1, Unc45b, Tyms-ps, Rdh12, Coro6, Blk, Slc14a1, Aldh1a7, Zfp641, Tmem25, Ranbp3l, Casq1, Mpl, Plk1, Gypa, Srl, Prg2, Cebpe, Egln1, Brip1, Pitx2,
Mylk2, Ube2l6, Clec1b, Gata1, Lpin1, Esrrg, Gdf1, Musk, Arhgap20, Slamf1, Vgll2, Ccnk, Gys1, Mllt11, Alox12, Tal1, Kcnj12, Ear3, Kcmf1, Ms4a3, Kif20b, Sim2, Mxd3, Art4, St8sia5,
Kcng4, Hhatl, Snurf, Kcnb1, Ca14, Mid1, Asb14, Slc2a4, Dnajc6, Tesc, Jsrp1, Tmc7, Shisa4, Mmp25, Popdc3, Hspb3, Kif3c, Ldhc, Ankrd22, Prkab2, Fam131a, Ociad2, Itprip, Magix, Kif4
